Organism: Mus musculus
Source: Enrichr library Gene Perturbations from GEO
Set type: genes differentially expressed after knockdown, knockout, mutation or overexpression of the named gene
Resource: http://www.ncbi.nlm.nih.gov/geo/

Up-regulated or higher (220):
Alox5ap, Amd1, Anapc5, Anxa1, Ap3s1, Aqp1, Arl2bp, Arpc3, Atp5f1a, Atp5mc1, Atp5mc3, Atp5me, Atp5mj, Birc5, Bms1, Bsg, C1qbp, Ca1, Ca2, Camp, Canx, Ccna2, Ccnb2, Cdc20, Cdc6,
Cdca8, Cdk1, Cenph, Chchd2, Cldn13, Cox5b, Cox6b1, Cox6b2, Cox7a2, Cox8a, Coxfa4, Cst3, Ctsg, Cxcr4, Dek, Dstn, Ear12, Eef1a1, Eif3g, Eif3k, Eif4a1, Elane, Erh, Ermap, F13a1,
Fau, Fen1, Fh1, Ftl1, Ftl2-ps, Gapdh, Glrx5, Gm10221, Gm11847, Gm16374, Gm2710, Gm4076, Gm6402, Gm6788, Gm8225, Gmnn, Gnl3, Gpx1, Grn, Gstm5, H2-Q6, H2ac23, Hax1, Hebp1, Hint1,
Hmbs, Hmgb3, Hp, Hpf1, Hspa8, Ifitm2, Igkv12-46, Igkv4-72, Igkv6-23, Igkv6-25, Igkv8-30, Impdh2, Jchain, Kpna2, Lamp1, Laptm4a, Lcn2, Ldha, Lgals1, Lgals3, Lmnb1, Lmo2, LOC100047604, LOC100048499, LOC100048552,
LOC100504949, LOC433053, LOC630855, Lsm4, Ltf, Ly6c1, Lyz1, Lyz2, Mars1, Mdh2, Mfap1a, Mpo, Mrfap1, Mrpl12, Mrpl20, Mrps16, Ms4a3, Mthfd1, Naa38, Naca, Ndufa8, Ngp, Nme1, Ear2, Oat,
Oaz1-ps, Pbk, Pclaf, Pcna, Pdcd5, Phf10, Phf5a, Plac8, Pnp, Polr2k, Polr2l, Pomp, Ppib, Prdx2, Prdx3, Prg2, Prmt1, Prtn3, Psma5, Psmb6, Psmc3, Psmd14, Ptgr1, Ptma, Rabggtb,
Rack1, Ranbp1, Rheb, Rpl10, Rpl10a, Rpl12, Rpl18a, Rpl19, Rpl23, Rpl26, Rpl32, Rpl34, Rpl35a, Rpl36al, Rpl38, Rpl39, Rpl4, Rpl41, Rpl7a, Rplp0, Rplp1, Rpn1, Rps14, Rps15, Rps17,
Rps19, Rps2, Rps26, Rps27l, Rps3a1, Rps6-ps4, Rrm2, Rsl1d1, Rsrp1, S100a8, S100a9, Sdhb, Sec61g, Selenoh, Serf2, Sf3b5, Slc25a3, Slc40a1, Snrpd2, Stmn1, Taldo1, Tcl1b3, Tcp1, Timm13, Timm23,
Timm8a1, Tk1, Tmed9, Tmem14c, Tpi1, Tpt1, Tuba1b, Tubb5, Tyrobp, U2af1, Ubb-ps, Ube2c, Ube2s, Uba52, Uqcr11, Uqcrfs1, Vdac1, Vdac3, Wfdc21, Zfas1

Down-regulated or lower (380):
1200015M12Rik, 3930401B19Rik, 6820431F20Rik, A130040M12Rik, Ablim1, Abracl, Actb, Actg1, Actn1, Actr3, Adcy7, Add3, Adgre5, AI467606, Akirin1, Akr1b1, Alas2, Anp32a, Arf6, Arhgdia, Arhgef3, Arid1a, Arl4c, Arpc2, Atp1b3,
Atp5pf, Atp6v0c, AW112010, B2m, BC094435, Bcl11b, Bnip3l, Bpgm, Btg1, Btg2, Btla, Calm1, Capza1, Carnmt1, Casp8, Cat, Cbfb, Cbx4, Ccm2, Ccnd2, Ccni, Ccr7, Cd164, Cd2, Cd27,
Cd28, Cd3d, Cd3e, Cd3g, Cd4, Cd5, Cd52, Cd53, Cd74, Cdc42se1, Cdkn1b, Cdkn2d, Cdr2, Cfl1, Chaserr, Chtop, Clec2d, Clint1, Cnn2, Cntd1, Coro1a, Cotl1, Cpne1, Crlf3, Ctnnb1,
Ctss, Cytip, Dazap1, Ddx3x, Ddx3y, Ddx5, Dgka, Dgkz, Dock10, Dock11, Dok2, Dpysl2, Dync1i2, E430024C06RIK, Eef2, Egr1, Eif1, Eif2s3x, Eif3f, Eif3i, Eif4a2, Eif4g2, Eif5, Eno1b, Erdr1x,
Ero1a, Esyt2, Ets1, Evl, Ezr, Fam107b, Fech, Fkbp8, Flna, Fxyd5, Fyn, G3bp2, Gbp10, Gbp7, Gdi2, Gimap1, Gimap3, Gimap4, Gimap6, Gimap8, Gimap9, Glo1, Gltp, Gm10268, Gm12191,
Gm13363, GM19420, Gm19579, GM20253, Gm3150, Gnai2, Gng5, Gpbp1, Gpsm3, Gramd1a, Grk2, Grk6, Gstp1, Gvin1, H2-D1, H2-Eb1, H2-K1, H2-Q7, H2-T22, H2-T23, Hba-a2, Hbb-b1, Hbb-b2, Hdac1, Heca,
Hectd1, Hmgb1, Hmgn2-ps1, Hnrnpa2b1, Hnrnpa3, Hnrnpk, Hnrnpu, Hsp90ab1, Hsp90b1, Id2, Ifi203, Ifi211, Ifi27l2a, Ifi47, Igfbp4, Ighg1, Ighg3, Igkv15-103, Iglc2, Iglc3, Igtp, Iigp1, Ikzf1, Il2rb, Il2rg,
Il7r, Inpp4b, Irf1, Irf9, Irgm2, Isg20, Isg20l2, Itgal, Itgb2, Itgb7, Itm2a, Itm2c, Jak1, Jund, Klf2, Laptm5, Larp4b, Lat, Lbr, Lck, Lcp2, Lef1, Leprotl1, Lfng, Lgals9,
Llph, LOC100044627, LOC100503721, LOC100504120, LOC381765, LOC665506, Lrp10, Lrrfip1, Ltb, Marchf7, Mat2b, Matr3, Mbnl1, Mcl1, Mknk2, Mkrn1, Mndal, Morf4l1, Ms4a4b, Ms4a6b, Msn, Myb, Myh9, Myl12b, Mylip,
Myo1g, Ncoa4-ps, Ndfip1, Ndufa1, Nek9, Nfkbia, Nherf1, Nptn, Nrbf2, Nup153, Odc1, P2ry10, Pabpc1, Pabpn1, Pcbp2, Pisd-ps1, Pisd-ps3, Pnrc1, Pnrc2, Ppp1r18, Ppp2r1a, Prkcq, Prpf8, Cap1, Psmb9,
Psme1, Ptp4a2, Ptprc, Ptprcap, Rac2, Rad21, Rapgef2, Rasa3, Rasal3, Rassf5, Rbm7, Retreg1, Rfx7, Ripor2, Rnaset2a, Zfp36, Rnf145, Rock1, Rpl14, Rpl21, Rpl22, Rpl24, Rpl27, Rpl28, Rpl31-ps12,
Rpl36, Rpl36a, Rps10, Rps11, Rps12, Rps13, Rps15a, Rps20, Rps21, Rps23, Rps24, Rps27a, Rps27rt, Rps28, Rps29, Rps6-ps2, Rps8, Rsad2, S100a10, S1pr1, Samd9l, Saraf, Sash3, Satb1, Selenok,
Selenop, Selenow, Sell, Selplg, Septin9, Sesn3, Sf3b1, Sfi1, Sgk1, Sh3kbp1, Shisa5, Sirt7, Slc25a37, Slc44a2, Slc4a1, Smad4, Smc4, Smc6, Snca, Snrpe, Snx17, Snx2, Sp100, Sp3, Spn,
Sptssa, Add1, Srgn, Srp54a, St8sia6, Stat1, Stk17b, Stk4, Sumo1, Sumo2, Sun2, Tab2, Tbc1d10c, Tcf7, Tcp11l2, Tcrb-J, Tent5c, Tes, Tfb2m, Tgfbr2, Tgtp1, Thy1, Tle5, Tmbim6, Tmcc2,
Tmem123, Tmem131, Tmsb10, Tmsb4x, Tnfrsf14, Tnfrsf4, Tomm20, Tomm6, Lcp1, Trappc8, Trav9d-3, Trp53inp1, Tspan13, Twf2, Txnip, Ubald2, Ubc, Ucp2, Vasp, Vim, Wdr1, Wipf1, Wnk1, Xlr4c, Ythdc1,
Ywhab, Ywhae, Ywhaz, Yy1, Zfp36l1

Set: Il1rn KO mouse GSE7705 sample 1689
Study: GSE7705
